Gene set: CPC007 VCAP 6H-psh 003-10.0
Species: Homo sapiens
Database: Enrichr library LINCS L1000 Chem Pert
Set type: genes differentially expressed after treatment with a drug or compound
Resource: https://clue.io/

Up-regulated or higher (14):
- BATF (basic leucine zipper ATF-like transcription factor)
- BNIP3 (BCL2 interacting protein 3)
- CBFA2T2 (CBFA2/RUNX1 partner transcriptional co-repressor 2)
- COPZ1 (coat protein complex I subunit zeta 1)
- DLEC1 (DLEC1 cilia and flagella associated protein)
- DSG2 (desmoglein 2)
- IL22RA1 (interleukin 22 receptor subunit alpha 1)
- NAXD (NAD(P)HX dehydratase)
- NENF (neudesin neurotrophic factor)
- NOTCH1 (notch receptor 1)
- TAF4 (TATA-box binding protein associated factor 4)
- TBC1D1 (TBC1 domain family member 1)
- TCFL5 (transcription factor like 5)
- TOX4 (TOX high mobility group box family member 4)

Down-regulated or lower (10):
- ALDH6A1 (aldehyde dehydrogenase 6 family member A1)
- ACTB (actin beta)
- APOE (apolipoprotein E)
- HADHB (hydroxyacyl-CoA dehydrogenase trifunctional multienzyme complex subunit beta)
- CLDN3 (claudin 3)
- HESX1 (HESX homeobox 1)
- ADGRB1 (adhesion G protein-coupled receptor B1)
- CDC45 (cell division cycle 45)
- BABAM2 (BRISC and BRCA1 A complex member 2)
- BAHD1 (bromo adjacent homology domain containing 1)
